# Mat2A Key Mll Leukemogenesis GSE141839 1

Organism: Homo sapiens
Source: Enrichr library RNAseq Automatic GEO Signatures Human
Set type: genes differentially expressed between conditions of a GEO RNA-seq study

Up-regulated or higher (250):
AAK1, ABCA1, ABCG1, ACAP1, ACOT11, ADA2, ADAMTS4, ADGRD2, ADPGK, AMD1P4, AMZ1, ANKRD20A5P, ANKRD22, ANKRD36B, ANKZF1, AP000769.1, ARL2, ARPIN, ASTN2, ATF6B, ATP10B, ATP2B1, ATXN3, BCL6, BEST1,
BSPRY, BTBD19, C12orf43, C3orf62, C5AR2, CA5A, CACNG8, CCDC122, CCL5, CD14, CD82, CDKN1A, CENPL, CFLAR, CHKA, CLEC5A, CNTD1, COL8A1, CRLF3, CRYBB2P1, CTD-2192J16.20, CTD-3092A11.1, CTSA, CTSB, CYB561A3,
CYFIP2, CYTIP, D2HGDH, DDX60L, DGCR8, DLEC1, DND1, DOCK7, EEPD1, EIF3B, EP400, EPN1, EPS15L1, FAM221A, FASN, FCGR1A, FGF13, FHDC1, FN3K, FOSL2, FOXH1, FRK, FTH1, GABPB2, GATD1,
GFOD2, GGA1, GGCX, GOLGA6L1, GOLGA8A, GPNMB, GSTM1, GTF2IRD2B, GTSF1, HERC2P5, HERC2P8, HGSNAT, HLA-V, HNRNPL, IFI6, IFT38, IGF2BP3, IRF1, IRF3, ITGA4, ITIH5, KBTBD6, KCNMB1, KIAA1328, KIF1C,
KRT10-AS1, KRT26, LAPTM5, LENG9, LRRC47, LRRK1, LTB4R2, LTBR, LUC7L, LY6G5B, MAB21L3, MACROD2, MAGI2, MAN2A2, MAN2B2, MAPK12, MAT2A, MBOAT7, MDM2, METTL8, MGP, MIPOL1, MMS22L, MSANTD1, MYLIP,
MYLK, MZF1, NHSL2, NKTR, NOPCHAP1, NT5C2, OGFR, OR7E94P, P2RY8, PAIP2B, PCDHB1, PCDHGB8P, PCSK7, PDLIM5, PDPR, PGBD4, PHLDA2, PHLDA3, PID1, PIGM, PLIN2, PLTP, PLXNA3, POLR2J3, POMZP3,
POU2AF1, PRDM5, PRKAG1, PRKN, PTAFR, PTPN14, QSOX1, RAB40B, RAD51C, RASGRP3, REV3L, REXO1L1P, RHD, RHOJ, RNF125, RNF213, RP11-10O17.1, RP11-124L9.2, RP11-1264N5.1, RP11-206L10.2, RP11-307A17.2, RP11-310N16.1, RP11-402K9.1, RP11-449H3.3, RP11-548H18.2,
RP11-551L14.4, RP11-583F2.1, RP11-819M15.2, RP5-1000K24.2, RPAP2, RPL23AP7, RPS27L, RREB1, RSKR, SAT1, SCLY, SFT2D2, SHISA9, SHOX, SIM2, SIPA1L1, SLC20A1, SLC25A45, SLC31A2, SLC35E3, SLCO1A2, SOD2, SPINK9, SPNS1, SPTLC3,
SRGN, SRRD, SRRM2, SRRM4, STAG3L2, STK36, SUGP2, SULT1A4, SURF6, SYNE1, SYNJ2BP, TARBP1, TBC1D3I, TBC1D8B, TEPSIN, TFPI, TFRC, TM2D1, TMC6, TMEM165, TMEM212, TMEM45A, TMEM91, TNFSF13, TNIP3,
TRAF3IP2, TRAF5, TRIM56, TSC1, TSPAN6, TTLL3, TYMP, UBA1, USP32, VPS54, WDR31, WSB1, XKR9, ZBTB8A, ZNF154, ZNF26, ZNF276, ZNF354B, ZNF493, ZNF506, ZNF529, ZNF554, ZNF665, ZNF791, ZNFX1

Down-regulated or lower (250):
ABCB10, ACAA2, ACP3, ADD2, ADD3, AFF1, AFF3, AGT, AKR1B1, ALKBH7, ALOX5AP, AMOTL1, AMZ2, ANKRD13C, ANLN, ANP32E, ANXA5, APEX1, API5, APOL4, APPL1, ARF1, ARFGAP3, ARL6IP6, AUTS2,
BABAM2, BCAT1, BNIP3L, BUB1B, CALM2, CARHSP1, CARM1, CATSPER2P1, CCDC28A, CCNB1, CCNG1, CD163, CD99, CDT1, CEBPB, CENPI, CEP57, CFAP20, CHCHD3, CISH, CLEC12A, CLVS1, CMAS, COG6, CREG1,
CSTB, CTD-2287O16.1, CTNNAL1, CTSC, CXCR4, CYP1B1, CYP51A1, DCK, DEK, DESI2, DHX9, DNAJA1, DNAJC25-GNG10, DPP4, DUSP12, EBAG9, EIF4G2, EIF4H, ENY2, ETNK1, ETV1, FABP5, FAM157A, FEM1C, FEN1,
FKBP5, FOXN2, FRG2FP, G0S2, GLO1, GMNN, GNGT2, GTF2A1, GTF2H5, H2AX, H2AZ1, H3-3A, HIP1, HLA-DRA, HMCES, HMGB3, HMGCR, HMGN1, HMMR, HPF1, HSP90B1, HSPA13, IDH1, IDH2, IDI1,
IGFBP7, IL1B, IL21R, IPO5, IQGAP2, IRF8, KCNAB1, KCTD5, KDM7A, LAMP2, LAMP5, LCORL, LEPR, LGR4, LMAN1, LMNB2, LMO4, LRRC14, LSM5, LSS, LYPLA1, MAD2L1, MAGI3, MAP2K6, MARCHF1,
MAT2B, MATR3, MCM3, MCUR1, MFSD11, MPC2, MPZL1, MRPS6, MSH2, MT1E, MT1G, MT1X, MT2A, MVK, MYC, MYL12A, MYO1B, NBN, NCAPD2, NDUFC1, NDUFC2, NECAB1, NREP, NT5DC1, NUDCD1,
OAZ1, P2RY6, PCNA, PDCD5, PDIA4, PDIA6, PELI2, PET117, PIGF, PIK3AP1, PITPNB, PJA2, PLAC8, PLEKHG5, PLK4, PNRC2, PRDX3, PRRC1, PSAT1, PSIP1, PSMA3, PSMD14, PTTG1, RAB4A, RAD51AP1,
RASA1, RASA4B, RB1, RBM23, RBX1, RCAN1, RCC1, RFLNB, RGS19, RP11-217O12.1, RP11-641D5.1, RPA3, RPIA, RPL22L1, RPL27, RPL39L, RPL9P8, RSL24D1, RUMY1, RUMY4, S100A8, SACK1A, SAPCD2, SC5D, SDHB,
SEC11A, SEC61G, SERPINA1, SERPINB8, SLBP, SLC1A4, SLC39A10, SLC4A7, SMAGP, SMC4, SMC5, SMS, SNRPE, SNX3, SOX4, SPAG5, SQLE, STMN1, STRAP, TAF1B, TBCA, TCEA1, TCP1, TFIP11, TIFA,
TMEM255A, TMEM263, TMEM70, TMEM97, TMPO, TMSB4X, TRIM59, TUBA8, TVP23A, TXN, TYMS, UAP1, UBE2C, UBE2J1, UBE2R2, UBE2T, UBE2W, UHRF1, UQCRH, USP32P1, VCAN, VIM, XPA, ZNF770, ZNG1F

Study: GSE141839
